Set: Chromosomes Autoantigen B6 Males GSE137793 1
Species: Mus musculus
Database: Enrichr library RNAseq Automatic GEO Signatures Mouse
Study: GSE137793
Set type: genes differentially expressed between conditions of a GEO RNA-seq study

Up-regulated or higher (249):
Etfbkmt Mrpl57 AI413582 Pkmyt1 Bspry Ppfia1 Ddah2 Hjurp Ap1m1 Nipa1 Adcy6 Esm1 Eif2s3x Snapc2 Ciao3 Hr Chmp2a Dgka Gm6039 GM42742 Gm9938 Acadl Gstt1 Spin4 Gm5124
Nqo2 Dhx40 Rbms1 Rap1gap2 Tgm4 Foxn2 Polr3d Sun1 Prodh2 Aopep Stc2 Art4 Dmac2 Cd48 Hmga1b Mrtfa Gm9027 Stard3 Ankrd13d Ap3m1-ps Trbv16 H2bc15 GM20671 E2f2 Ppef1
Erdr1x Bhmt Mrgbp Sapcd1 Gucd1 Cyp2t4 N4bp2l1 Mturn Ric8a Ap4e1 Rad9a Kat2a Mcrs1 Igsf8 Msc Tmc3 Gm15950 Ddx39b 4933430I17Rik Gm15807 Gm5537 Sema4a Mxd3 Ppp1r15a Ptgir
Rtn2 Rmnd5b Lrrc8a Rnf25 Pofut2 Amd2 Fcsk mt-Co2 Zfp653 Tpgs2 Zbed6 Gm11223 Tsacc Micall1 Epdr1 Tmed2b Bcat2 Polr1g Mad2l1bp Atg9a Zan Eps8 Mad2l2 Rps7-ps3 Gm7334
Cdk11b Cbx8 Ncapd3 Galnt14 Llgl1 H2-Q1 Gjc3 Crebzf Syt12 Wscd2 H2bc12 Ndufb6 Mpp7 Nme3 Phkg1 Nfu1 Zfp664 Ttc1 Baiap2l1 Vps51 Brpf3 Gm9722 Irx3 Taf9 Pccb
Agfg2 Ptgfrn Pex7 Mmut Tubgcp2 Aoc2 1700123O20Rik Arxes2 Cdkn1c Spic Ercc6 Mmp15 1700001O22Rik Nubp2 Cchcr1 Rabepk Igf2bp3 Gm8258 Cmah Iqgap2 St8sia1 Cacna1s Gm7816 Elp6 Adrm1b
Zfp36 Zdhhc12 Scand1 9930012K11Rik Minpp1 Smg5 Arid4a Zfp775 Gm6136 Galr2 Fpgs Crb1-ps Kcnh2 Gm6750 Adat1 Tmem42 Ncln Gemin2 Ing2 Gm9385 Rcc1l Rpgrip1l Xlr4e-ps Puf60 Nhsl2
Rhno1 Dnah11 Rhot2 BC049715 Rai1 Rpl31-ps8 Kdm5c 2410004B18Rik Kdm6a H2bc8 Prkag1 Ahsa2 Cyp2s1 Pim1 Gm13323 Akap8l Phf20l1 Gm12966 Nkg7 9430038I01Rik Gpn3 Ssbp4 Ccdc51 Gm6563 Nsmce1
Dnaaf5 Mthfsd Tcf20 Pms1 Kri1 Gm11444 Lgals3 Snrnp70 Pbdc1 Reep1 Zmynd8 Gm26992 Ykt6 Brms1 Tomm20 Ilkap Wdr45b Cdan1 Gm6793 Sav1 1700109H08Rik Nmb Rps6kb2 Mmel1 Tuba4a
Gm21969 Kin Trbv20 Sfswap Kdm4a Cbx3-ps7 Aldh1l1 Uimc1 Isoc1 Gm7285 Mgll Gm12435 Bcl2l13 Zfp141 Kansl2 Trib3 Gm14401 Abhd16a Tgfbr3 Terb1 Prkd2 Mustn1 Trav13-4-dv7 Sry

Down-regulated or lower (250):
Prss34, Mef2b, Trgc2, Serpinb1a, Grn, Chst3, Maged2, B9d1, Btg3, Clic5, Gm14295, Gm14117, Uty, Gm21981, Slc25a1, Ero1b, Gpr107, Cd83, Serpinb6b, Rnf208, Ncf1, Mpeg1, Ptk2, Flt3, Trgc1,
Lmo2, Blnk, Zbed6, Mreg, Cd109, Crem, Fcgr3, Vdr, Rgsl1, Tnfrsf9, Trim7, Kdm5d, Casz1, Cobll1, Gm7061, Pkig, Snx30, Clec4n, Pou2af1, Pbx4, Igkv12-44, Sh3rf1, Jchain, Cyb561a3, Jag1,
Ipo8, Fchsd2, Tgm2, Plekhg1, Ccn4, Myo1c, Ighv8-8, Ffar1, Cd300lf, Gstt3, Iglc3, Lyz2, Tff1, Iigp1c, Oas1g, Gns, Unc93b1, Shisa8, Mgat5, Il1rn, Ei24, Mgat4a, Tnfrsf13b, Sorl1, Akap5,
Btk, B3gnt5, Iglv1, Fcrla, Zbtb18, Pax5, Tmsb4x, Trappc9, Ube2l6, Ctsh, Tnfrsf1b, Ctla4, H2-Eb1, Cd19, Nid1, Sdc1, Serpine1, Notch2, Ptgs2, Nucb2, Cybb, Sbf2, Senp8, Ighd, Kmo,
Homez, Csf2rb, Tnfrsf13c, Cxcr5, Gm20657, Pou2f2, Adgrg5, Pctp, Odc1, Itgae, Ighv1-80, Hmgn3, Foxb1, Camk2d, Stab1, Fosl2, Pakap, Rtl5, Marchf1, Kdr, Maged1, Sec14l1, Ppp1r3b, Setbp1, Gm6505,
Sik1, Serpina3f, Pld4, Arrdc4, Cd40, Vsig10l, Il1b, Pdcd1, Lax1, Mef2c, Fcer2a, Ms4a1, Kctd12, Tg, Cbfa2t3, Npas2, Igkv3-5, Nfkbie, Swap70, Trdc, Brme1, Fcrl5, Ufsp1, Vav3, Prps2,
Gm28551, Trgc4, Serinc3, Tgfb3, Klhl14, Gprc5a, H2-Eb2, Rasgrp3, Igkv1-110, Lrrc32, Gpr183, Cd79a, Trgv4, Cd22, Heg1, Cd86, Akap19, Iglc1, Pvrig, Nrp2, Slc43a1, Siglecg, Arhgap6, Gm8783, Lrrc20,
Blk, Hccs, Fscn1, Gm10356, Pianp, P2rx7, Irf8, Eif2s3y, Cd74, Tcf4, Tmsb15l, H2-DMb2, Tnfaip8, Zc4h2, Ralgps2, F830016B08Rik, Il4i1, Tlr7, Plcg2, Cxcr3, Tlr9, H2-Aa, Dgat1, Trim30d, Cxcl11,
Rdh12, Man1a, Igkc, Neb, 4933406P04Rik, Wdfy4, Cyp1a1, Icos, Pacsin3, Marcks, AC125149.2, Gm21874, Egr3, Acvr2a, Tirap, Ccr6, Dtx1, Zfp975, Smoc1, Cxcl9, Cd72, Gm15801, Slc37a2, B4galt4, Irak3,
Scrt1, Tdpoz8, Atp11a, Gldc, Igkv3-12, Dok3, Mx1, St8sia4, Lrrk1, Sdc4, Nceh1, Irs2, Tspan2, Bmpr2, Msl3, Fcmr, Ddx3y, Dennd4a, Serpina3g, Spib, Nt5e, Gjb2, Ighm, Sesn2, Dpy19l3
